GSE146543 GlucInhib-Excit Mm HypothalNeur
Homo sapiens, Enrichr library Diabetes Perturbations GEO 2022

Study: GSE146543
Set type: genes differentially expressed in disease samples or models against controls
Resource: https://appyters.maayanlab.cloud/#/Gene_Expression_T2D_Signatures

Down-regulated or lower (204):
ABHD15, ADAP2, ADCY3, ADRA2C, AFMID, ALDH1L1, ANKLE1, ANKRD13A, AP1G2, ARHGEF10, ARMC5, ARMC7, ATF6, ATP7A, AVIL, BATF3, BIVM, BMP4, BSPRY, BTBD17, C2, CASP4, CCDC112, CCDC116, CCDC157,
CCDC22, CCDC86, CD300LG, CDC42EP2, CDH10, CDON, CHPF2, CHRM3, CLCN1, CLCN7, CLEC11A, CNTN5, COL12A1, COL8A1, CPXM1, CSRNP1, CYB561A3, DDX10, DNHD1, DOK3, DPYD, EARS2, EEIG1, EFHD1, EFNA3,
EGFL6, ELOVL7, EPHA7, EPHB1, EPX, EVI5L, FANCM, FAT4, FERMT3, FGFR2, FGL1, FOXN2, FSCN2, GALM, GAR1, GCM1, GJA4, GLI2, GON4L, GPATCH2, GPR139, GPR156, GPT, GRM3, HACD4,
HAUS6, HIPK4, HMOX1, HOXA1, HTR5A, ICAM1, IER5L, IFT56, IL10RA, IL17RA, INTS6, IPPK, KCNJ14, KCNK10, KCNK4, KCNQ4, KIF13B, KIF16B, KLK6, LAD1, LAMA2, LBR, LDOC1, LSS, MAFB,
MAFK, MAP3K12, MCMDC2, MIEF2, MOGS, MYRIP, MYT1, NAT1, NCKAP1L, NECTIN1, NFAM1, NHSL1, NNMT, NOD1, NOTCH4, NPEPL1, NPHP4, NTN1, NXNL2, OSBPL10, OSBPL3, OTUD7B, PARP12, PCDHA2, PCDHGA7,
PDGFRB, PEX11G, PEX5L, PFAS, PHKA1, PHKA2, PHKG1, PI16, PKNOX1, PLEKHH1, PLEKHO1, PNPLA7, POLR3B, PPARGC1A, PRDM15, PRRC1, PTCHD4, PTGR1, PTPN6, RAB39B, RASGRP3, RERG, RGS14, RHCG, RHOH,
RNF31, ROM1, RPE65, RSAD2, RXFP1, SDK1, SF3A2, SGPP2, SHC3, SHF, SHISA3, SHPK, SIPA1, SLC10A4, SLC13A3, SLC26A6, SLC2A6, SLC33A2, SLC39A11, SLC7A7, SLX4, SMAD3, SMARCD2, SNX8, SOX12,
SP140, SPATS2, SPIC, SPINK8, SSC4D, ST3GAL2, SUGCT, SUSD6, SYT3, TATDN2, TEC, TFEB, THBD, TMEM177, TMEM198, TNFRSF13B, TTBK1, TYMP, ULK4, USH1C, WDPCP, WDR5B, WFDC2, WFDC3, WNT7B,
WRNIP1, WWC1, ZBTB5, ZDHHC8
